Organism: Mus musculus
Source: Enrichr library RNAseq Automatic GEO Signatures Mouse
Set type: genes differentially expressed between conditions of a GEO RNA-seq study

Up-regulated or higher (250):
Mrpl1, Sucla2, Sem1, Tpp1, Atg12, Mrpl13, Gm28557, Mcts2, Tmem183a, Ggh, H4c8, Sar1a, Pigc, Nipsnap3b, Nek4, Syap1, Sec13, Mkks, Naa38, Hprt1, Mrpl53, Srp9, Arl3, Cox8a, Uqcrq,
Rmdn3, Pdcd6, Ndufa12, Atp5mk, Mettl9, Cyp51, Mpc2, Rfesd, Atp6v0d1, Tomm7, Sdhd, 1810055G02Rik, Tm2d2, Apool, Mrpl33, Rap2a, Rnf5, Malsu1, Ufm1, Habp4, Rtraf, Ftl1, Chchd1, Ndufab1, Lsm6,
Ubb-ps, Rps27l, Cox6c, Aldh9a1, Msrb2, Cib3, Dab2, Hmbs, Cyp7a1, Vps29, Erlin1, Eloc, Mrpl34, Ndufs5, Sec61b, Tpt1-ps3, Suclg2, mt-Nd4, Mthfs, Mob3b, Mea1, Fmc1, Ndufa7, Emc6, Cox7a2,
Timm8b, Mycbp, Avpi1, H1f0, Hadhb, Ssr4, Cib1, 2310061I04Rik, Ost4, Plpp3, Sap18b, Aurkaip1, 1810024B03Rik, Mdh1, Eny2, Edf1, Zmpste24, Higd2a, Nadk2, Commd1, Timcc, Mrps14, Gm13835, Creg1, Ndufs8,
Cfap298, Prdx1, Coq7, Hcn3, Rmdn1, Pnpla8, Gm10177, Cyb5b, Brdt, Mrpl23-ps1, Gm13736, Tmem41a, Yipf5, Dpagt1, Prelid3b, Mrpl42, Insig2, Gabarap, Ppa2, Prxl2a, Mttp, Mrps17, Sephs2, Mthfsl, Thoc3,
Ndufs3, Scp2, Uqcrb, Ern1, Ccdc90b, Ndufa1, Slc35a1, Cpt2, Acot13, Atp5mc1, Nanp, Rpl7a, Iscu, Trappc6b, Ptrh2, Hopx, H6pd, Ethe1, Rnf13, Mrps34, Cstb, Coxfa4, Pde8a, Adh5, Sdhb,
Acss2, Gm10052, Cox7c, Ndufa6, Dlst, Rsph3a, Commd9, Tceal8, Micos13, Tbca, Rprd1a, Chmp2a, Lactb, Tubb4b, Rsph3b, Sort1, Srpra, Gm10053, Cycs, Camk1d, Taco1, Nqo2, mt-Nd2, Ugdh, Prkcz, Mrps33,
Hint3, Ahcyl1, Polr1has, Mrpl28, Coa3, Serinc1, Cox5a, Ndufb4, Mrpl36, Bola1, Mrps24, Coq9, Slc25a5, Aga, Ndufb6, Rab6a, Decr1, Eefsec, Ndufb4c, Plxnb2, Gda, Slc25a16, Bst2, Rps7-ps3, Dnajc19, Rab32,
Mrpl35, Tpgs1, Psmb2, Psmg1, Hsd11b1, Etfa, Slc22a15, Scarb2, Mrpl45, Pnkd, Cfl2, Slc20a2, Rwdd1, Atp5pf, Pno1, Cluh, Tmem59, Slirp, Xbp1, Fbxo8, Josd1, Rbpms, Coa7, Pomp, Ipmk,
Vps26a, Degs1, Id2, Pin4, Blvrb, Cpd, Spcs1, Rexo2, Psmg3, Ppib, Gm10175, Ndufaf8, Dera, Tpd52l2, Gpx1, Slc25a32, Bet1, H2ac18, Msantd4, Pex16, Gm10108, Higd1a, Itm2b

Down-regulated or lower (250):
Zyx, Zfp182, Nup107, Riok1, Ppp1r37, Sh3pxd2b, Ighg2b, Pwwp2a, Stat6, Vps13a, Eya2, Nfat5, Tapbp, Farsa, Traf3ip2, Slc7a11, Eml5, Zfp281, Ints2, AC133103.1, Zfp217, Cd5, Parp11, Insyn2b, Eif4g3,
Cyrib, Apc, Gm8113, Mis18bp1, Zfp966, Rexo4, Rev1, Srrt, Mtr, Cnot1, Gdi1, Numa1, Top3a, Usp48, Ube3c, Zfp553, Nlrc4, Ckap5, Smarcad1, Prrc2c, Trav9-1, Pkd1, Akap12, Tcea2, Snx20,
Zswim8, Arhgef18, Rb1, Xpo4, Csk, Rnf213, Sp140l1, H2-M2, Rubcnl, Slc38a9, Zfp236, Tet1, Ahi1, Mfsd6, Napepld, Gprasp1, Nefh, AC109138.1, Rnf20, Gls, Rflnb, Lyn, Kif2c, Smarca5-ps, Zc3h6,
Ccl21a, Ttn, Srrm2, Nipa1, Gbp9, Banp, Sacs, Gpr83, Pfkfb4, Plekho2, Nxpe5, Sart1, Ubr5, Prmt3, Lax1, Casc3, Rasal1, Ppp4r1l-ps, Snapc3, Map4k1, GM10721, Brip1, Chst10, Etnk1, Carns1,
Vav1, Trdv2-2, Ccdc88c, Sla, Slc7a1, Mre11a, Kdm3b, Acrbp, Micall1, Eps15l1, Zc3h13, Abl2, Cep250, Cenpe, Brd1, Uhmk1, Nisch, Syne3, Ighg1, Zfp429, Rras2, Gm9531, Dennd6b, Rapgefl1, Arhgef7,
Ciita, Cherp, S100pbp, Ttc3, Dzip1, Pde4a, Xrcc3, Espn, Klc1, Tnrc18, Trim24, Slamf1, Kdm5a, Lig3, Fam216a, Cd38, Carmil2, Ankrd17, Fbrsl1, Setd2, Map4, Inpp5d, Klrb1f, Osbpl7, Cd274,
Atmin, Ggt1, Rusc1, Fhip2b, Zfp715, Otud4, TAZ, Btbd7, Mx1, Cyfip2, GM28285, Stk39, Abcc4, Crtam, Mcm3, Ccl22, Ehbp1l1, Pcnt, Ythdc2, Inafm1, Trbv12-1, Tmem229b, Surf6, Degs2, Arid5a,
H2-T24, Fam53b, Erp27, Cic, Trim21, C9orf72, Stac2, Traj18, Grk6, Dot1l, Ap3d1, BC055324, Cuedc1, Lrrc45, Cep128, Mdm4, Arhgap10, Cerk, Ighg2c, Ccl19, Lrrk2, Ddx10, 1700025G04Rik, Dyrk1a, Tnip2,
Zfp142, Gm12346, Tle3, Synrg, B4galnt1, Ttc13, 5830417I10Rik, Klrk1, Gm44715, Gcsam, Agpat4, Gm14914, Pkn1, H2-Eb2, Kif4, Ikzf2, Jak2, Tep1, Arid1a, Snhg16, Alkbh8, Herc1, Pptc7, Braf, Gm13785,
Nr2c2ap, Abca3, Gabbr1, Gvin-ps4, B3gnt9, Gm13167, Clk3, Tecpr1, Trpm1, Med14, Mllt6, Tspyl2, Ranbp9, Etv3, Sgk3, Lrba, Zdhhc3, Chaf1a, Osbpl8, Zfp781a, Zfyve27, Atxn7l3, Fam13b, Cacnb3, Pdcd1lg2

Gene set: Holistic Hepatocyte Fat Diet GSE157281 1
Study: GSE157281
